Organism: Homo sapiens
Source: Harmonizome dataset CMAP Signatures of Differentially Expressed Genes for Small Molecules
Set type: small molecule perturbation
Association: gene-small molecule associations by differential expression of gene following small molecule perturbation
Measurement: gene expression by microarray

Increased expression (100):
- ACVR1 (activin A receptor type 1)
- ADM (adrenomedullin)
- AGFG1 (ArfGAP with FG repeats 1)
- AGGF1 (angiogenic factor with G-patch and FHA domains 1)
- ALDH1A3 (aldehyde dehydrogenase 1 family member A3)
- AMPD3 (adenosine monophosphate deaminase 3)
- APC (APC regulator of Wnt signaling pathway)
- AQP3 (aquaporin 3 (Gill blood group))
- BET1L (Bet1 golgi vesicular membrane trafficking protein like)
- BMP1 (bone morphogenetic protein 1)
- C19orf73 (chromosome 19 open reading frame 73)
- CARD9 (caspase recruitment domain family member 9)
- CCDC121 (coiled-coil domain containing 121)
- CCT6B (chaperonin containing TCP1 subunit 6B)
- CD47 (CD47 molecule)
- CDC42BPA (CDC42 binding protein kinase alpha)
- CEP76 (centrosomal protein 76)
- CHRM3 (cholinergic receptor muscarinic 3)
- CLN8 (CLN8 transmembrane ER and ERGIC protein)
- CREM (cAMP responsive element modulator)
- CRYBB2P1 (crystallin beta B2 pseudogene 1)
- CYP1A1 (cytochrome P450 family 1 subfamily A member 1)
- CYP1B1 (cytochrome P450 family 1 subfamily B member 1)
- DGCR8 (DGCR8 microprocessor complex subunit)
- EDRF1 (erythroid differentiation regulatory factor 1)
- EFNB3 (ephrin B3)
- EZR (ezrin)
- FBXL5 (F-box and leucine rich repeat protein 5)
- FGFR2 (fibroblast growth factor receptor 2)
- FLOT1 (flotillin 1)
- GID4 (GID complex subunit 4 homolog)
- GPATCH4 (G-patch domain containing 4 (gene/pseudogene))
- HIC2 (HIC ZBTB transcriptional repressor 2)
- HOXB2 (homeobox B2)
- IDUA (alpha-L-iduronidase)
- IKZF1 (IKAROS family zinc finger 1)
- ITM2B (integral membrane protein 2B)
- KCNJ3 (potassium inwardly rectifying channel subfamily J member 3)
- KIF25 (kinesin family member 25)
- KLF12 (KLF transcription factor 12)
- KLHL20 (kelch like family member 20)
- LAMC2 (laminin subunit gamma 2)
- LAMP1 (lysosome associated membrane protein 1)
- LAT2 (linker for activation of T cells family member 2)
- LIMCH1 (LIM and calponin homology domains 1)
- LPIN2 (lipin 2)
- LRCH4 (leucine rich repeats and calponin homology domain containing 4)
- LRP2 (LDL receptor related protein 2)
- LZTS3 (leucine zipper tumor suppressor family member 3)
- MDM2 (MDM2 proto-oncogene)
- MLF1 (myeloid leukemia factor 1)
- MR1 (major histocompatibility complex, class I-related)
- NDRG2 (NDRG family member 2)
- NEK9 (NIMA related kinase 9)
- NFE2L3 (NFE2 like bZIP transcription factor 3)
- NME5 (NME/NM23 family member 5)
- NR2E3 (nuclear receptor subfamily 2 group E member 3)
- NR3C1 (nuclear receptor subfamily 3 group C member 1)
- NRL (neural retina leucine zipper)
- NT5M (5',3'-nucleotidase, mitochondrial)
- NUDT4 (nudix hydrolase 4)
- OSBPL10 (oxysterol binding protein like 10)
- PARVA (parvin alpha)
- PCDHA6 (protocadherin alpha 6)
- PDE4DIP (phosphodiesterase 4D interacting protein)
- PDE8B (phosphodiesterase 8B)
- PER3 (period circadian regulator 3)
- PHF1 (PHD finger protein 1)
- PLAC1 (placenta associated 1)
- POU4F1 (POU class 4 homeobox 1)
- PRKCA (protein kinase C alpha)
- PRKD3 (protein kinase D3)
- PRND (prion like protein doppel)
- QSER1 (glutamine and serine rich 1)
- RASGRP2 (RAS guanyl releasing protein 2)
- RMND5A (required for meiotic nuclear division 5 homolog A)
- RO60 (Ro60, Y RNA binding protein)
- RXRB (retinoid X receptor beta)
- SAP30 (Sin3A associated protein 30)
- SLC30A3 (solute carrier family 30 member 3)
- SLC35E2A (solute carrier family 35 member E2A (pseudogene))
- SLC6A14 (solute carrier family 6 member 14)
- SLC7A8 (solute carrier family 7 member 8)
- STAG3L4 (STAG3 cohesin complex component like 4 (pseudogene))
- TAF4B (TATA-box binding protein associated factor 4b)
- TAPBP (TAP binding protein)
- TGFB2 (transforming growth factor beta 2)
- THSD4 (thrombospondin type 1 domain containing 4)
- TM6SF1 (transmembrane 6 superfamily member 1)
- TMEM242 (transmembrane protein 242)
- UBE3A (ubiquitin protein ligase E3A)
- UTP18 (UTP18 small subunit processome component)
- VAMP4 (vesicle associated membrane protein 4)
- WIPF1 (WAS/WASL interacting protein family member 1)
- YTHDC2 (YTH N6-methyladenosine RNA binding protein C2)
- ZC3H13 (zinc finger CCCH-type containing 13)
- ZNF226 (zinc finger protein 226)
- ZNF304 (zinc finger protein 304)
- ZNF362 (zinc finger protein 362)
- ZNF41 (zinc finger protein 41)

Decreased expression (98):
- A4GALT (alpha 1,4-galactosyltransferase (P1PK blood group))
- AHR (aryl hydrocarbon receptor)
- ALPK1 (alpha kinase 1)
- AMT (aminomethyltransferase)
- ARHGAP4 (Rho GTPase activating protein 4)
- ARHGEF26 (Rho guanine nucleotide exchange factor 26)
- ATAD5 (ATPase family AAA domain containing 5)
- BBC3 (BCL2 binding component 3)
- BFSP1 (beaded filament structural protein 1)
- BMP4 (bone morphogenetic protein 4)
- C1QTNF3 (C1q and TNF related 3)
- C22orf46P (chromosome 22 open reading frame 46, pseudogene)
- CD79B (CD79b molecule)
- CDADC1 (cytidine and dCMP deaminase domain containing 1)
- CDKL3 (cyclin dependent kinase like 3)
- CHST11 (carbohydrate sulfotransferase 11)
- CIRSR (corepressor of RBPJ and splicing regulator)
- CLCN6 (Cl-/H+ antiporter 6)
- CLSPN (claspin)
- CNR2 (cannabinoid receptor 2)
- CSF1R (colony stimulating factor 1 receptor)
- CUL9 (cullin 9)
- DCAF13 (DDB1 and CUL4 associated factor 13)
- DCAF16 (DDB1 and CUL4 associated factor 16)
- DNALI1 (dynein axonemal light intermediate chain 1)
- DSPP (dentin sialophosphoprotein)
- DUSP2 (dual specificity phosphatase 2)
- DYRK3 (dual specificity tyrosine phosphorylation regulated kinase 3)
- ELOA2 (elongin A2)
- ELSPBP1 (epididymal sperm binding protein 1)
- ENTPD5 (ectonucleoside triphosphate diphosphohydrolase 5)
- EYA3 (EYA transcriptional coactivator and phosphatase 3)
- FAM131A (family with sequence similarity 131 member A)
- FBXW12 (F-box and WD repeat domain containing 12)
- FGF23 (fibroblast growth factor 23)
- FLT4 (fms related receptor tyrosine kinase 4)
- GADD45G (growth arrest and DNA damage inducible gamma)
- GFPT2 (glutamine--fructose-6-phosphate transaminase 2)
- GINS4 (GINS complex subunit 4)
- GLRA1 (glycine receptor alpha 1)
- GPC3 (glypican 3)
- GTF2A1 (general transcription factor IIA subunit 1)
- H1-3 (H1.3 linker histone, cluster member)
- H2BC15 (H2B clustered histone 15)
- H2BC17 (H2B clustered histone 17)
- HDAC11 (histone deacetylase 11)
- HLA-J (major histocompatibility complex, class I, J (pseudogene))
- HNRNPA3P1 (heterogeneous nuclear ribonucleoprotein A3 pseudogene 1)
- HOXC8 (homeobox C8)
- IL12RB1 (interleukin 12 receptor subunit beta 1)
- IRF1 (interferon regulatory factor 1)
- KCNK12 (potassium two pore domain channel subfamily K member 12)
- KRT31 (keratin 31)
- LINC03124 (long independently transcribed non-coding RNA 3124)
- LOC202181
- LRRC23 (leucine rich repeat containing 23)
- MAP3K1 (mitogen-activated protein kinase kinase kinase 1)
- MBL1P (mannose binding lectin 1, pseudogene)
- MBNL3 (muscleblind like splicing regulator 3)
- MC1R (melanocortin 1 receptor)
- MMP15 (matrix metallopeptidase 15)
- NACA2 (nascent polypeptide associated complex subunit alpha 2)
- NAG18
- NKX3-2 (NK3 homeobox 2)
- NOCT (nocturnin)
- PDE12 (phosphodiesterase 12)
- PDK1 (pyruvate dehydrogenase kinase 1)
- PGPEP1 (pyroglutamyl-peptidase I)
- PMEL (premelanosome protein)
- POMT2 (protein O-mannosyltransferase 2)
- PRB3 (proline rich protein BstNI subfamily 3)
- PRKACG (protein kinase cAMP-activated catalytic subunit gamma)
- PTPRCAP (protein tyrosine phosphatase receptor type C associated protein)
- RAB3D (RAB3D, member RAS oncogene family)
- RCAN3 (regulator of calcineurin 3)
- RELB (RELB proto-oncogene, NF-kB subunit)
- RIGI (RNA sensor RIG-I)
- RNF126P1 (ring finger protein 126 pseudogene 1)
- RPAP2 (RNA polymerase II associated protein 2)
- RUSC2 (RUN and SH3 domain containing 2)
- S100A9 (S100 calcium binding protein A9)
- SLC16A10 (solute carrier family 16 member 10)
- SNTA1 (syntrophin alpha 1)
- SPINK4 (serine peptidase inhibitor Kazal type 4)
- SPTLC3 (serine palmitoyltransferase long chain base subunit 3)
- STAG3L1 (STAG3 cohesin complex component like 1 (pseudogene))
- STEAP4 (STEAP4 metalloreductase)
- TIGD6 (tigger transposable element derived 6)
- TIMM50 (translocase of inner mitochondrial membrane 50)
- TOP6BL (TOP6B like initiator of meiotic double strand breaks)
- TRIM25 (tripartite motif containing 25)
- TUBB2B (tubulin beta 2B class IIb)
- UPK2 (uroplakin 2)
- VASH2 (vasohibin 2)
- WDR76 (WD repeat domain 76)
- XRCC2 (X-ray repair cross complementing 2)
- ZNF134 (zinc finger protein 134)
- ZNF652 (zinc finger protein 652)

Gene list: tiapride-4686
